# CPNE3

Organism: Homo sapiens
Source: CM4AI KOLF21J CRISPRi Gene Perturbation Atlas, Harmonizome

Up-regulated genes (246):
A3GALT2, ACOT12, ACP4, ADRB3, AGAP2, ALDH8A1, ALOX15B, ALPK2, ANGPTL3, ANKRD34A, ANKRD61, ANXA2R, AP3B2, APOB, APOBEC4, AQP6, ARFGEF3, ARSI, ASB4, ASCL1, ASCL3, ASIC4, B4GALT1, BCL2A1, BMP5,
BOLL, BST1, BTN1A1, C10orf105, C11orf91, C11orf96, C17orf78, C1orf146, C1QTNF1, C5AR1, C9, CABP7, CAMK2A, CAPN9, CCDC154, CCL27, CCL5, CCN6, CCR8, CD27, CD79A, CDCP1, CER1, CES4A, CHFR,
CHRFAM7A, CIMAP1D, CIMIP2B, CLEC4D, CMPK2, CNTN6, COL28A1, CPLX1, CRYAA, CXCR4, CYP27B1, CYP4Z1, DAO, DDX4, DEFB108B, DIO3, DNAI2, DRC1, DRC7, DRD2, DRD3, DSPP, DTWD2, E2F3, ELFN2,
EOMES, EPN1, ESX1, FAIM2, FAM131B, FBXO39, FNDC9, FOXP2, FRK, FXYD2, GAS2L2, GJC1, GNAT3, GOLGA8K, GOLGA8R, GSTT2B, GYPB, HAO2, HAPSTR2, HBP1, HES7, HEXB, HLTF, HNF1A, HRH4,
IGFBP1, IL1R1, IL22RA2, IRAG2, ISCA1, ITGB3, KCNK18, KCNK9, KCTD11, KHDC3L, KIF1A, KLF2, KLF4, KRT39, KRT78, LHX5, LIMS3, LMNTD1, LOC112694756, LRRIQ4, LRTM3, MAGEB1, MAGEB17, MAN1C1, MAP3K7CL,
MAP6, MCHR1, MFAP4, MPL, MREG, MRLN, MROH5, MROH8, MS4A6E, MYF6, MYOC, MYOM2, NDRG1, NFYB, NHLRC1, NIF3L1, NKPD1, NLRP14, NPIPA7, NR5A1, NUTM2B, NUTM2F, NXNL1, OPN5, OR1L6,
OR52A5, OR52H1, OR5A1, PACRG, PCDHA2, PCDHA7, PCDHAC2, PCDHGA11, PDCD1, PDZD9, PDZRN4, PI16, PLEKHG7, POF1B, POU2AF1, POU3F3, PPP1R3E, PRDM12, PRDM16, PRELP, PROC, PROKR2, PRR14L, PRSS50, PTGFR,
PTGS1, RALGPS1, RBCK1, RBPMS, RBX1, RGS22, RGS9BP, RNF19A, RPA4, RPL3L, RRAD, RRP9, RSPO3, SAMD11, SASH3, SDR42E2, SEMA3D, SERPINA10, SHISA8, SIDT1, SLC22A10, SLC26A9, SLC36A3, SLC39A2, SPATA31C1,
SPATA32, SPDYE16, SPDYE6, SPIN2B, SPINK13, SPINK4, SSBP4, STPG3, STXBP5, SV2B, TAS2R46, TBC1D25, TBC1D3I, TDRD10, TENT5C, TMEM106C, TMEM176A, TMEM236, TMEM273, TMIGD2, TMPPE, TMPRSS13, TMPRSS6, TMSB15B, TNR,
TPH1, TPRX1, TTR, TUBA4A, TXNDC2, UCP1, UST, UTS2, VIT, VSIG8, WFDC11, WFDC13, XK, XRCC2, ZC3H14, ZCCHC12, ZG16, ZNF20, ZNF614, ZNF648, ZNF83
